# Pravadoline

Organism: Homo sapiens
Source: Enrichr library LINCS L1000 Chem Pert Consensus Sigs
Set type: genes differentially expressed after treatment with a drug or compound
Resource: https://maayanlab.cloud/sigcom-lincs/#/Download

Up-regulated or higher (247):
ABCC4, ACAA1, ACKR3, ACSL1, ADH5, ADO, AGAP1, AHCYL2, AKAP7, AKAP8L, AKT1, ALDH1A3, ALOX5, ANKRD28, ANXA4, APLP2, AQP1, ARFIP2, ARGLU1, ARHGEF18, ASB13, ASS1, BACE2, BAG2, BAHCC1,
BIN2, BMI1, BTG2, CADPS2, CASP1, CCL4, CCL5, CD81, CDKN1B, CEBPB, CELSR1, CEMIP, CEP57, CFB, CHI3L1, CHMP4A, CITED2, CLDN10, CLGN, CNN3, COL4A5, COL5A2, CP, CSRP2, CTBP2,
CX3CR1, CXCL12, CXCL14, CYP1B1, CYP24A1, CYP27B1, DAXX, DCHS1, DDAH1, DKK1, DMXL2, DNAJA3, DNAJC12, DRAM1, DUSP2, DUSP6, DYRK3, DZIP1, EI24, EIF5B, EMP3, F3, FCGR3B, FEZ2, FGB,
FGF1, FGG, FNBP1, FTH1, G0S2, GALNT2, GALNT7, GLUD1, GNA15, GOLM1, GPM6A, GPX1, GREM1, GRWD1, GSE1, GTF3A, GZMA, GZMH, HIKESHI, HMGB1, HMGB2, HMGB3, HNMT, HOMER3, HOPX,
HPGD, HSD11B1, HSDL2, IARS2, IER5, IFITM1, IKZF1, IL27RA, IRS2, ITGAM, KCNE4, KIT, KLF2, KLRK1, LAPTM4B, LCP1, LILRA2, LPCAT1, LRRC40, LSM5, LST1, LYN, LYVE1, MARCO, MATN2,
MEIS1, METRN, MFAP3L, MFAP5, MICAL2, MINDY1, MLC1, MN1, MPDZ, MT1E, MT1F, MT1G, MT1H, MT1M, MT1X, MUC5B, MXRA7, MYB, NBPF10, NEO1, NEUROD1, NFIB, NLRP2, NNMT, NPRL2,
NQO2, NR2F1, NR4A2, NUAK1, NUP107, NUTF2, NXN, OGT, OSMR, OXTR, PAX6, PBX3, PCCA, PCK1, PCSK6, PDAP1, PDPN, PDZD2, PGM3, PHF20, PIEZO1, PIH1D1, PLA2G2A, PLEK, PLSCR3,
PLXNB2, PPP2R5E, PRDX2, PRDX4, PRKAR2B, PRODH, PROM1, PRPF4, PTGIS, PYCARD, RAB13, RARRES1, RASA4, RASSF4, RBPMS, RECK, RFX5, RIDA, RREB1, RTN3, RXRA, S100A6, S100A8, S100A9, SAP30,
SEMA3C, SEMA4C, SERPINE2, SH3YL1, SIK1, SIRPA, SLC1A3, SLC2A5, SLC37A4, SLC4A4, SLC7A5, SNAP25, SRD5A1, SRPK1, SULF1, TAF1D, TAGLN, TARBP1, TARP, TEX30, TGFBI, TIMM22, TKT, TMED2, TNC,
TNFAIP2, TOB2, TPBG, TPD52L2, TPM2, TSEN2, TSPO, TWIST1, TXNDC9, UFM1, VAMP2, WT1, WWOX, YBX3, ZBTB16, ZDHHC6, ZFYVE21, ZIC1, ZMYM2, ZNF43, ZNF451, ZW10

Down-regulated or lower (247):
A2M, ACBD3, ACP5, ADAMTS1, ADIRF, AKAP12, ALCAM, ALDH1A1, AMDHD2, AMIGO2, ANO10, ANXA3, AREG, ARMCX2, ASNS, ATP5MC1, BBX, BEX1, BHLHE41, BMP6, BMP7, BPGM, CA12, CAMK2N1, CANT1,
CAPG, CASP7, CCNE2, CD2AP, CD48, CD59, CD74, CDC42, CDCA4, CDH5, CDKN2A, CDKN2C, CDV3, CES1, CHI3L2, CHST1, CIAO3, CLIC3, CLU, CNPY3, COG2, COL14A1, COL6A3, COL9A3, CPVL,
CSNK1A1, CTSC, CX3CL1, CXADR, CYFIP2, CYP1A1, DACH1, DCPH1, DENND1B, DEPP1, DESI2, DHRS2, DLC1, DNM1L, DOCK10, DOCK4, DSE, DUOX2, ECD, EDEM1, EDNRA, ELF3, ELN, ELP1, EMP1,
ENC1, ENPP1, ENPP2, ERAP2, ESM1, F2RL1, FABP6, FAM107A, FIS1, FN1, FRMD4A, FSD1, FST, GALNT3, GK3, GLI2, GPC3, GPRC5A, GPX3, GSK3B, GTPBP8, HAS2, HERC5, HGF, HK2,
HLA-DPA1, HLA-DQA1, HSPB1, HSPG2, ID3, ID4, IDH3A, IFI16, IFI27, IFI35, IFI44, IFIT1, IFT57, IGSF1, IL1R1, ISG20, ITGA8, ITGBL1, IVNS1ABP, JAG1, JAM3, KCTD5, KDM3A, KIAA0040, KLHL21,
KLK5, KRT15, KRT19, KRT23, L1CAM, LAMA4, LIPG, LRRC17, LYPLA1, LYZ, MAGEA1, MAGEA10, MAGEA12, MAGED2, MAP1A, MAP4K4, MET, MICAL1, MMD, MRPS16, MX1, NDN, NEBL, NEDD9, NELL2,
NETO2, NID1, NID2, NKX3-1, NOS3, NOTCH3, NPY1R, NRIP3, NUP85, OLFM4, OLFML2B, PDE8B, PELO, PERP, PGF, PHKG2, PIGP, PIK3C2B, PIP5K1B, PKIA, PKM, PLCB1, PLPP3, PNMA8A, PRAME,
PSMB8, PTN, PTTG1, QPCT, RAB11FIP1, RAB11FIP2, RBP4, RETREG1, RGS13, RGS5, RHOBTB3, RNASE1, RNF128, RPIA, RRAGC, RRBP1, RRS1, RSAD2, S100A10, S100A11, SCARA3, SCGB1A1, SCML1, SERPINI1, SH3BP4,
SLC14A1, SLIT2, SLPI, SOAT1, SORBS2, SPATS2L, SPTAN1, SRPX, SSX1, STEAP1B, STIMATE, SYNGR3, TACSTD2, TBL1X, TBX2, TFF3, TG, TGFB3, TGFBR2, TJP2, TM4SF1, TM9SF3, TMEM176A, TMEM87A, TOMM34,
TP53BP1, TPSAB1, TPSB2, TRAF5, TRIM29, TSHR, TSPAN1, TSPAN8, TUBB, UBE2E3, VDAC2, VEZF1, VIM, VWF, WIF1, ZC2HC1A, ZDHHC11, ZHX2, ZNF106, ZNF165, ZNF586, ZSCAN18
